Gene set: CPC005 A375 24H-heliotrine-10.0
Species: Homo sapiens
Database: Enrichr library LINCS L1000 Chem Pert
Set type: genes differentially expressed after treatment with a drug or compound
Resource: https://clue.io/

Up-regulated or higher (53):
TBC1D1 CCKAR TCF7L2 CEP76 KAZN AAGAB CREB1 ANK2 PPP3R1 TAPBPL ERG CRB1 CRBN CNTNAP2 PARM1 ASB4 WWC2 ATG3 CHML PSORS1C2 RPS6KB1 ZWINT GFPT2 CYP4B1 PLCE1
NEUROD6 ZNF10 NR0B1 MLEC TMPRSS3 CPD FEZ2 ZXDB CLIP1 NR0B2 ATP1B1 ZNF768 BCAP29 APOA1 EIF2B3 PGGHG HHLA1 DHX9 IL12A CACNB1 PPP2R5D DYNC1LI2 DEFB1 ADCY9 PGAM1
JMJD7 AFF1 SPATA6

Down-regulated or lower (43):
- ABCG1 (ATP binding cassette subfamily G member 1)
- ACTB (actin beta)
- ADA (adenosine deaminase)
- AHNAK (AHNAK nucleoprotein)
- AIRIM (AFG2 interacting ribosome maturation factor)
- AP1M2 (adaptor related protein complex 1 subunit mu 2)
- APRT (adenine phosphoribosyltransferase)
- ATG10 (autophagy related 10)
- ATP9A (ATPase phospholipid transporting 9A)
- BABAM2 (BRISC and BRCA1 A complex member 2)
- BBS4 (Bardet-Biedl syndrome 4)
- BMX (BMX non-receptor tyrosine kinase)
- BUB1 (BUB1 mitotic checkpoint serine/threonine kinase)
- CA5BP1 (carbonic anhydrase 5B pseudogene 1)
- CCL8 (C-C motif chemokine ligand 8)
- CDC6 (cell division cycle 6)
- CDK19 (cyclin dependent kinase 19)
- CENPC (centromere protein C)
- CIAPIN1 (cytokine induced apoptosis inhibitor 1)
- CNOT3 (CCR4-NOT transcription complex subunit 3)
- CNOT8 (CCR4-NOT transcription complex subunit 8)
- COLGALT2 (collagen beta(1-O)galactosyltransferase 2)
- CPNE6 (copine 6)
- DHRS12 (dehydrogenase/reductase 12)
- DNAL4 (dynein axonemal light chain 4)
- EML3 (EMAP like 3)
- ETHE1 (ETHE1 persulfide dioxygenase)
- FN1 (fibronectin 1)
- GAR1 (GAR1 ribonucleoprotein)
- GGA2 (golgi associated, gamma adaptin ear containing, ARF binding protein 2)
- GREM2 (gremlin 2, DAN family BMP antagonist)
- H2BC8 (H2B clustered histone 8)
- KCNK5 (potassium two pore domain channel subfamily K member 5)
- LILRB3 (leukocyte immunoglobulin like receptor B3)
- LPCAT4 (lysophosphatidylcholine acyltransferase 4)
- NALF2 (NALCN channel auxiliary factor 2)
- NXT1 (nuclear transport factor 2 like export factor 1)
- RMC1 (regulator of MON1-CCZ1)
- TCF12 (transcription factor 12)
- TES (testin LIM domain protein)
- THRA (thyroid hormone receptor alpha)
- TMEM109 (transmembrane protein 109)
- ZNF287 (zinc finger protein 287)
